Gene set: Pramoxine-526 mg/kg in Corn Oil-Rat-Liver-5d
Species: Rattus norvegicus
Database: Enrichr library DrugMatrix
Set type: genes differentially expressed in rat or human cells and tissues after a compound
Resource: https://ntp.niehs.nih.gov/drugmatrix/

Up-regulated or higher (301):
A2m, Abca8a, Abcb11, Abhd17c, Abhd2, Acaa1b, Acadvl, Acly, Acox1, Acsl1, Acsl3, Acta2, Adh1c, Aif1, Aldh3a2, Amacr, Apoa1, Apoa2, Arhgap8, Arpc1a, Asgr1, Aspg, Atp1b1, Atp2b1, Atp5f1a,
Atp5mf, Azgp1, Baat, Babam2, Bsg, C13h1orf115, C18h18orf32, C1qa, C1qb, C1s, C2, C3, C4bpa, C4bpb, C5l1, C9, Carhsp1, Cbr4, Ccl6, Cd302, Cdc42ep4, Cdc50a, Cdh17, Cfi, Chka,
Ciao2a, Clec4f, Clu, Cmc1, Col18a1, Commd6, Cops9, Copz1, Cox19, Cp, Cpb2, Cpq, Cpt1a, Csgalnact2, Csrp1, Ctla2a, Ctsf, Ctsl, Ctss, Cul3, Cyb5b, Cyp1a2, Cyp2a2, Cyp3a18, Cyp51,
Cyp7a1, Ddhd1, Dnajc15, Dnajc3, Dnpep, Dpys, Ebp, Ebpl, Echdc2, Eci3, Eef1b2, Ehhadh, Lbp, Ei24, Eif5, Emc2, Emc3, Enc1, Epb41l5, Erlin1, Esd, Etf1, Ets2, F10, F5, Fads1,
Fads2, Fasn, Fbp1, Fcna, Fdft1, Fgb, Fgfr2, Fkbp11, Fuca1, Gc, Gcgr, Gck, Gckr, Glod5, Gngt2, Gnmt, Grpel1, Gsap, Gtf2b, Gys2, Hadhb, Hhex, Hmgn1, Hmox1, Hp,
Hrob, Hsd17b6, HSD3B, Hspa5, Hspa8, Iah1, Idi1, Ifrd1, Ip6k1, Isyna1, Itih3, Itih4, Jak3, Kat2b, Klkb1, Kmo, Lamp1, Lcn2, Ldhal1, Lrp1, Lrpap1, Lrpprc, Lss, Lurap1l, Lyz2,
Mgat4b, Mgst1, Mpnd, Mrpl16, Mrpl30, Mrpl32, Mrpl41, Mrps14, Mrps23, Mrps28, Mrps35, Mrps7, Msmo1, Msrb1, Mtarc1, Mterf4, Mtx2, Mvd, Mvk, Myh9, Napa, Ndufaf8, Ninj1, Nit1, Nme2,
Npc2, Nqo1, Nr1h3, Nrbp2, Nubp1, Nudt4, Nupr1, Oaf, Orm1, P2ry2, P4hb, Pacc1, Parp16, Pbld1, Pccb, Pck1, Pcolce, Pdia5, Pdk1, Pdk4, Pecr, Pfdn1, Pfdn5, Pgcka1, Pigr,
Pitpnb, Plaat3, Plbd1, Plekhb1, Pmvk, Pon1, Prxl2b, Psma4, Psma5, Psma6, Psmb10, Psmb7, Psmd13, Pxmp2, Rab11a, Rab17, Rab5if, Rarres2, Rcl1, Rdh11, Rdh7, Retreg1, RGD1565157, Rnf130, Rpl10a,
Rps17, Rps20, S100a16, S100a9, Sar1b, Sc5d, Scp2, Sdf2l1, Sdf4, Sds, Sec11c, Sec22b, Secisbp2l, Selenof, Selenop, Serpina10, Serpina11, Serpina3n, Serpina7, Serping1, Sert1, Sertad1, Shb, Slc19a2, Slc22a18,
Slc22a7, Slc25a10, Slc25a25, Slc38a2, Slc38a4, Slc4a4, Smim14, Snx5, Sod2, Srd5a1, Ssr2, St3gal6, Stap2, Stat3, Sub1, SULT1C1, Sult1e1, Tars1, Tbca, Tcea3, Tff3, Tgm2, Tm4sf4, Tmem150a, Tmem176a,
Tmem256, Tmem97, Tnfrsf1a, Tnfrsf9, Tpcn1, Tprg1l, Tsc22d1, Tspan12, Tstd3, Ttn, Txn1, Txndc12, Txndc15, Tyrobp, Ube2b, Ube2l6, UGT1A6, Upb1, Uqcc2, Uqcrc2, Urah, Uxt, Vtn, Yipf1, Zfp644

Down-regulated or lower (299):
Comt, Gbe1, Bri3, Rrp7a, Ndufs2, Klc4, Ndufa5, Cela1, Nedd4, Ptgr1, Mpc1, Kynu, Avpr1a, Ddc, Ugdh, Prdx4, Fabp1, Psmd2, Hmga2, Atp5mc2, Rdh16, Rps3a, Rpl39, Use1, Mdh2,
Mocs1, Ier2, Prph, Cth, Gdi2, Vps51, Pklr, Prodh2, Prdx2, Nipsnap1, Plg, Plcg1, Arf4, Akr1a1, Cept1, Alb, Msl2, Glyatl2, Gclm, Abhd14b, Ptgis, Popdc2, Tmcc2, Pah, Ugt2b15,
C1h11orf58, Sdhd, Map2k5, Serpind1, Dgat2, Ppp1cc, Osgin1, Tst, Cyp2c22, Nme3, Snrnp25, Acadm, Rps19, Stmp1, Macroh2a1, Dapk1, Serpina3c, Prg2, Atp5pb, Nfe2l2, Pttg1ip, Agxt2, Tpt1, Cib2, Lipc,
Ndufb8, Ybx3, Cib1, Rpl6, Calm3, Mgmt, Pgrmc1, Rab29, Rpl10, Akap4, Bet1, Pts, G0s2, Slco1a1, Retsat, Bckdhb, Sod1, Ephx2, Slc7a9, Ctsc, Hrg, Ndufs7, Sec11a, LOC120101643, Otc,
Fcgrt, Icam1, Prlr, Ephx1, C1qbp, Npm1, Dpp4, Acads, Cyb5a, Cycs, Ndufa10l1, Atp5f1d, Slc25a3, Kcna2, Gchfr, Slc39a4, Tacr1, Pgam1, Khk, Sparc, Tnfaip1, Alas2, Rps15, Slc27a2, Plk2,
Mat2b, Shmt2, Swi5, Hspb3, Tat, Rps8, Dhtkd1, Mif, Mrps25, Gsta2, Fmo3, Hmgb2, Flna, Zfp36l1, Dpyd, Cyp3a23-3a1, Timm13, Cxcl12, Smad5, Nedd8, Slc2a2, Nrep, Akr1c14, Prdx1, Adi1,
Gclc, Psmd11, Psmc5, Fmo1, As3mt, Acsl4, Glul, Cxcl1, Vkorc1, Ibsp, Gadd45a, Ldha, Copb2, Alcam, Mbl1, Serpini2, Dusp7, Anp32e, Lcat, Slc10a1, Pgap6, Ivns1abp, Faap24, Gstt3, Ankrd13c,
Ca3, Cyp2e1, Ang, Gstm1, Gsta3, Rnase4, Slc22a1, Slco2b1, Btf3, Banf1, Depp1, Rps6, Atp5po, Rbp1, Fkbp1a, Macrod1, Hprt1, Arhgef19, Crym, Apoc1, LOC100125365, Slc25a30, Pabir1, Psmb4, Apoe, Rheb,
Aadac, Uqcrh, Sec23b, Spp2, Gnpnat1, Gamt, Cyp2c11, Perp, Ppp4r3a, Cyp4f6, Calm2, Ugp2, Ndufb10, Lage3, Cdh1, Anxa1, Cpa1, Hsd17b2, Snx3, Rpl32, Eif4a1, Mrps5, Psmc2, Hsd3b7, Maob,
Ppif, G6pc1, Dio1, Sult1a1, Id3, Vdac2, Stmn1, Xpo7, Dhrs1, Asic3, Atp5mc1, Gnb1, Pebp1, Cyp2c6, Stac3, Serf2, Bcap31, Cyp2f4, Ahcy, Psmg1, Inhbe, Tent2, Akr7a3, Zfp36, Csad,
Nptxr, Spcs3, Pemt, Fth1, Clpx, Timm23, Serpina3m, Cmpk1, Cox5a, Insig2, Apoa5, Laptm4b, Cmbl, Tmed2, Asgr2, Cdo1, Acaa2, Akr1d1, Bzw1, Cope, Txnip, Rraga, Bkgd, Ghdc, Tcp1,
LOC685548, Gjb1, Ces1c, Fetub, Tsku, Aox1, Isca2, Sult2a1, Ppp1r3c, Qprt, Ftcd, Pet100, Dsp, Abcb6, Urod, Cldn3, Inpp5d, Cd14, Psme1, Mrfap1, Tubb4b, Katnbl1, Mrpl15
